Organism: Mus musculus
Source: Enrichr library HDSigDB Mouse 2021
Set type: gene signatures collected for Huntington's disease research
Resource: https://www.hdinhd.org/

Genes (1655):
Atg4b, Pcca, Tet2, Tll1, Cux1, Itpkc, Stx3, Rnf220, Sec24a, Vps13a, Bnip3l, Bcr, Csnk1g3, Cpd, Ehbp1l1, Dcp1a, Tmem47, Stag2, Bcl6, Acap2, Cbfa2t2, Pafah1b1, Pcdh7, Elp4, Ppm1f,
Phactr4, Dnajc3, Arhgap5, Pde8a, Hs3st2, Sipa1l2, Itpr2, Anxa11, Helz, Atp11c, Snx1, Gcnt2, Adamts1, Cask, Prkar1a, Ncoa7, Bend7, Mgat1, Golph3, Huwe1, Ep300, Cnot2, Ski, Rnf185, Rnf213,
Pdzd2, Dnajb6, Disc1, Insig1, Serpinh1, Fermt2, Ppp1r9a, Kdm3b, Thada, Pard6g, Sh3kbp1, Usp53, Kpna6, St3gal6, Ddx3x, Rb1cc1, Csgalnact1, St6gal1, Mbtd1, Abl2, Iqgap1, Pip5k1b, Wnk1, Npas3, Pard3,
Ube4b, Ddx10, Ank2, Schip1, Ptbp2, Taok3, Ppp3ca, Ntrk3, Thrb, Carhsp1, Acacb, Vmp1, Rtn1, Tmem63a, Osbpl8, Kpna1, Parp9, Ppp1r13b, Cgas, Lemd3, Hat1, Mapkbp1, Cbl, Lepr, Mad1l1,
Stox2, Mdm4, Fes, Fbxo11, Picalm, Hip1, Rai14, Lss, Dok5, Arid5b, Nr2f2, Dnaja4, Fnbp1, Arrdc3, Nisch, Ahcyl2, Ldlr, Pik3c2b, Nlk, Srpk2, Stk3, Ksr1, Ccnl1, Ppm1k, Pcdh9,
Man2c1, Papola, Nectin2, Dpysl2, Ceacam19, Ifrd1, Tjp1, Clec16a, Cers4, Chrna5, Ccdc88a, St8sia6, Eml4, Adcy9, Ralgapa2, Lnpep, Tead1, Srebf2, Socs5, Plekhb2, Kdm5a, Ehd2, Shroom2, Arid1a, Dtnbp1,
Nudcd1, Dennd3, Efemp1, Fcho2, Ero1a, Bbx, Tnfrsf1a, Arap3, Sugp2, Cyld, Usp48, Foxk2, Mbd3, Tshz2, Scaf4, Lcorl, Rpgr, Snx3, Ttll7, Map4k3, Rora, Hnrnpu, Sik2, Rbpms, Mical3,
Zcchc24, Lrrfip2, Scarb1, Nav2, Nova2, Hbp1, Cpeb3, Klhl29, Rnf144b, Nbea, Lmbr1, Crim1, Cradd, Smyd3, Gbp2b, Mycbp2, Hdac4, Mthfd1l, Crbn, Mkln1, Slc23a2, Insr, Fbxo31, Dock10, Atp8b1,
Gak, Ppara, Mxi1, Acss2, Elk4, Sdccag8, Csnk2a1, Ctnna3, Pola1, Hif1a, Gkap1, Zmynd11, Cyp39a1, Atp10d, Slc26a2, Gmds, Rel, Prkdc, Mtmr12, Pank2, Fat4, Nasp, Itga10, Msn, Dab2ip,
Atp11a, Itprip, Ahctf1, Rngtt, Icam1, Ncoa1, Rhoq, Crip2, Rprd1a, Hbs1l, Rai1, Ints3, Rnf152, Ptpn12, Usp9x, Enpp2, Tgfb2, Nhsl1, Jdp2, Trim56, Myo1b, Uhrf2, Pip5k1c, Efcab3, Acer3,
St6galnac3, Rnf216, Tpd52l1, Egfr, Slc25a37, Dnajc7, Pth1r, Clip2, Tcp1, Ttll5, Tmem123, Crebbp, Adnp2, Mertk, Bag3, Gab1, Abhd3, Ablim3, Klf9, Srrm2, Prkd2, Smarca4, Hmgcs1, Cecr2, Stard4,
Vwf, Cabin1, Pfkfb3, Luc7l, Ncor1, Jazf1, mt-Nd2, Morc3, Clock, Ppp1cb, Nadk2, Rph3al, Hipk1, Arb2a, Zbtb18, Litaf, Snx29, Tent4b, Map2k3, Fam124a, Ptprd, Rsbn1l, Mark3, Arih2, Stau1,
Fmnl2, Sipa1l1, Ncoa6, Gnb1, Samd8, Lhfpl2, Slc2a3, Plaur, Acsl3, Cdh11, Ppp4r3b, Cnn3, Adipor2, Limch1, Cep112, Ifnar1, Osbpl5, Lrba, Cnot12, Trpm7, Ccdc91, Kif16b, Ptprf, Lrrc1, Agap3,
Abca1, Ewsr1, Ppp6r3, Yy1, Pum1, Trio, Cpeb4, Agap1, mt-Atp8, Dennd5a, Clasp1, Dnm3, Lpin2, Dennd4a, Scaf11, Ppp2r5e, Gna14, Phf20, Ubn2, Rapgef3, Rhoj, Syne2, Synj2, Mbnl1, Wbp1l,
Tnfsf13b, Cdc27, Slc22a23, Galnt18, Tspan14, Tmem65, P4ha1, Ano5, Nsun6, Mb21d2, Traf6, Zmynd8, Pald1, Ube2j1, Ubac2, Kmt2a, Pitpnb, Arl8b, Dcaf5, Rybp, Kif13b, Rad51b, Tmtc4, Scaper, Ptp4a2,
Pacs2, Per1, Ube3c, Acsl4, Osbpl10, Arih1, Ngly1, Nhs, Prkg1, Ube2z, Shroom1, Ccnt2, Tax1bp1, Spata6l, Sipa1l3, Hibch, Sema3f, Ap2a2, Rab11fip3, Mta3, Chic2, Aass, Aatk, Ahsa1, Fbxl20,
Ctbp2, Clasp2, Hp1bp3, Klhl24, Ankrd28, Ankrd33b, Plpp1, Tyw1, Fancl, Ppp2r5c, Ap3b1, Nxn, Trappc9, Mtmr3, Tmem165, Ppm1l, Crebrf, Myh9, Mgat5, Hspa9, Sec24d, Slc30a10, Hif3a, Tcaf2, Loxl2,
Tapbp, Ube2e1, Il6st, Ppp2r1b, Nipbl, Setbp1, Top2b, Rab31, Nckap1, Itsn2, Sgip1, Wapl, Prkacb, Golga4, Sik3, Gphn, Nav1, Ankrd10, Ap1g1, Smarca2, Ugcg, Hivep2, Bcl2l1, Slc7a11, Plxdc2,
Tbc1d15, Otud7b, Esyt2, Trpc4ap, Pitpnc1, Ylpm1, Zmiz1, Sdk1, Usp40, Sh3gl1, Ago3, Rapgef2, Rsf1, Dnmt1, Atrx, Asxl1, Jade2, Thoc2l, Ahdc1, Epb41l3, Tiam2, Mrps6, Rps6ka2, Wdr13, Arhgap29,
Kif1b, Rbpj, Pik3ca, Pdlim5, Sorbs1, Dnm2, Atp2b4, Pde4d, Fdft1, Tcf25, Dync1h1, Rsrc1, Pik3c2a, Arap2, Calcoco2, Tbc1d5, Ssh1, Gfap, Rnf169, Creb5, Cog7, Wdr26, Slc25a29, Stip1, Nedd4l,
Map4k4, Wdfy2, Vps53, Plod3, Ruvbl2, Btbd7, St3gal1, Gnaq, Foxo1, Galnt10, Ogt, Sh3bp2, Wls, Irf2, Cdr2, Med13, Nfil3, Glis3, Hspa4l, St7, Pnisr, Cyb5r3, Hspb8, Kmt2e, Dcun1d4,
Kdm3a, Hmbox1, Dgke, Spen, Tnpo1, Calcrl, Stat2, Reep3, Trpm6, Rbfox2, Gabpb1, Smg1, Itga2, Mlkl, Dyrk1a, Adam9, Ppa2, Phf3, Vps54, Npas2, Ctdspl2, Man1a2, Ankrd12, Inpp4b, Tmem255b,
Rassf3, Rfx3, Rnf115, Csnk1a1, Kcnt2, Zfyve9, Jmjd1c, Adam17, Gpbp1l1, Tbl1xr1, Mroh1, Xkr6, mt-Nd4, Itpr3, Znrf3, Prr14l, Usp24, Nup153, Tfpi, Dmd, Cblb, Brwd3, Rnd3, Rtn4, Ahnak,
Slc9d1, Gng12, Pias1, Magi2, Pdk1, Cyth1, Ssbp3, Pds5b, Zbtb7a, Man2a1, Mipol1, Mapk8ip3, Usp47, Ubap1, Fn1, Tango6, Nucb1, Snx13, Larp4, Rdx, Tns1, Ppfibp1, Il3ra, Hipk3, Gabarapl1,
Slc25a13, mt-Nd4l, Psme4, Rnls, Baz1b, Uaca, Crtc1, Npepps, Pdpk1, Inf2, Pspc1, Edil3, Mib1, Eif4ebp2, Rap1a, Carmil1, Mxd1, Shoc2, Ube2r2, Cnst, Gpbp1, Tspan9, Stx8, Dnajb2, Naa16,
Camta1, Adgrb3, Hnrnph1, Cnksr3, Auts2, Sulf2, Mllt6, Plcg2, Tspyl2, Zswim5, Ubr1, Snd1, Asph, Mllt10, Inpp5a, Exoc5, Brwd1, Cmip, Ebf1, Cpeb2, Prkrip1, Rbm6, Rgs5, Prrc2b, Rapgef5,
Banp, Epha4, Obscn, Bptf, Ubqln1, Otulin, Tial1, Nploc4, Nufip2, Numb, Rab8b, Ldlrad3, Hsd17b12, Mcf2l, Pikfyve, Trrap, Agtpbp1, Dtna, Rheb, Cflar, Zbtb16, Strn3, Xrn1, Prkce, Fanci,
Ptprm, Safb2, Braf, Trpm4, Chst15, Tpst2, Sbno1, Magi3, Papolb, Ddx17, Foxo3, Myo9b, Fndc3b, Etv6, Tmem135, Bcl2, G3bp1, Mbd5, Xiap, Col5a3, Rabgap1, Ythdf2, Ebf4, Nup98, Nudt4,
Usp22, Zmym2, Dock1, Asxl2, Aff4, Enah, Ehbp1, Cacybp, Zc3h7b, Osbpl3, Opa3, Setd5, Pou2f1, Arid1b, Arhgap32, Dusp16, Cdc42bpa, Fchsd2, Rufy3, Sntb2, Col8a1, Uty, Crk, Dnaja1, Glg1,
St3gal2, Naa50, Synrg, Arhgap21, Arhgap35, Tra2b, Stat5b, Slc10a7, Plcb1, Pmepa1, Bclaf1, Rbm17, Tbcd, Fkbp4, Mfap3, Ptpre, Ypel2, Aff3, Abi2, Dicer1, Nampt, Irf1, Zer1, Ahi1, Nebl,
Rasgef1b, Ube2b, Tnrc18, Zbtb1, Mavs, Nacc2, Camk2d, Vti1a, Egln1, Csnk1e, Il15, Slc44a1, Taf15, Tsc22d3, Cab39l, Gclc, Kdm4c, Rell1, Tmem245, Ppm1d, Sbf2, Cdk13, Myof, Osmr, Alpk1,
Tcf12, Atoh8, Acvr1, Cdkal1, Tgfbr3, Rab30, Hspa1b, Adgrl3, Pik3r1, N4bp2l1, Ctnna1, Ptprk, Pde1c, Ell, Fam107b, Malt1, Dedd2, Sec63, Gigyf2, Sppl3, Hdlbp, Map2k1, Patj, Ist1, Kif13a,
Arid4a, Fbxl17, Pign, Rab27a, Ppm1h, Vps8, Ubl3, Plekhh2, Ehmt1, Mknk2, Chst11, Crispld2, Sufu, Jade1, Epc2, Igf2r, Rangap1, Kank2, Rapgef1, Setd2, Baz1a, Ssh2, Me1, Lamc1, Wdr7,
Phf10, Nt5c2, Bcar3, Rab3gap1, Taf1, Fosl2, Dym, Cacna1c, Elavl1, Eps15, Emsy, Tbc1d8, Igf2bp2, Rpl13a, Dnajc5, Mink1, Adamts9, Mfge8, Taok1, Chordc1, Ap2b1, Sesn3, Aak1, Kpnb1, Sash1,
Tent4a, Ppard, Aven, Ttc19, Usp32, Fam193a, mt-Atp6, Kansl1, Phf2, mt-Nd5, Ezr, Raly, Slmap, Pcgf5, Pcgf3, Cap2, Mbd2, Cpm, Tshz1, Acvr2a, Gsk3b, Tle3, P4ha2, Eps8, Arhgap42,
Il1r1, Nfat5, Tesk2, Acaca, Mrpl1, Anp32a, Ensa, Rnf145, Hk1, Pias2, Lims1, Exoc6, Txnip, Fxr1, Mapk1, Mthfr, Amn1, Gulp1, Hspa4, Acbd6, Rrbp1, Ryk, Tbl1x, B4galt5, Fancc,
Pde8b, Zbtb8os, Tbc1d1, Atp2c1, Clint1, Micu1, Fkbp5, Sytl4, Cadps2, Ccser1, Etfa, Cemip2, Ywhag, Add1, Lrch3, Kdm6a, Ppp2r2d, Arhgap10, Tfg, Ncor2, Slc27a6, Adgrl1, Cyp20a1, Smarcc1, Pex5l,
Rere, Sos1, Ddx6, Rab1a, Dcaf6, Mxd4, Gon4l, Pcbp2, Sema6a, Zeb1, Lama5, Scyl2, Plin2, Ncoa3, Tra2a, Synpo2, Tcf4, Ttc7b, Pogz, Ppp4r2, Elf2, Fbxl7, Ppp2r5a, Sbno2, Arfgap3,
Mllt3, Elmo1, Jak1, Bbs9, Sdcbp, Pten, Arhgap23, Ptpra, Anxa4, Trim44, Ccar1, Tmod3, Foxn3, Gys1, Ect2, Blcap, Rasa2, Nid1, Kmt2c, Nfatc3, Camk1d, Rnf138rt1, Tmem41b, Gja1, Zswim6,
Nktr, Fam219a, Dock6, Morf4l1, Diaph1, Armh3, Plscr4, Camsap2, Zbtb20, Phf21a, Dnajb1, Large1, Stx6, Dennd5b, Arpc2, Sntg2, Fam117b, Stk38, Macrod2, Arid4b, Gna13, Gan, Elovl5, Sgms1, Ankib1,
Zranb1, Hdac8, Larp1, Wdr70, Fam193b, Xpo1, Magi1, Sox5, Srgap2, Zfr, Tpm4, Capzb, Zcchc14, Qrich1, Gatad2b, Dip2b, Ascc1, Mboat7, Nova1, Wdfy1, Svil, Ttc28, Peli2, Kctd8, Mbnl2,
Tram2, Rapgef4, Tmem131, Akt2, Cop1, Clmn, Relb, Pbx1, Cdc42se2, Ccdc50, Sos2, Zbtb38, Slc1a1, Ranbp3, Naa15, Gls, C2cd2, Peli1, Trim26, Sec23a, Hsd17b4, Ppp6r2, Sugt1, Sfmbt1, Sem1,
Hsph1, Ptms, Nckap5, Cul3, Ube2k, Sod2, Pcnt, Atf7ip, Zcchc2, Ccnd3, Tbck, Ano6, Prelid2, Grk5, Clic4, Fryl, Celf1, Ankrd17, Pdk4, Atp8b2, Brd4, Podn, Socs2, Limk2, Tox,
Timm23, Ube2e2, Slbp, Slco3a1, Nup205, Pgs1, Daam2, Mtus2, Smad7, Tbc1d2, Hspd1, mt-Nd1, Dek, Dlgap4, Irf2bp2, Cdkn1a, Serinc5, Fgd5, Slc71a2, Actn4, Mark4, Osbpl9, Wdr33, Wdfy3, Vps13d,
Nf1, Slc17a5, Rev3l, Myo9a, Dazap1, Tulp4, Entpd1, Snap23, Tmtc2, Pds5a, Zhx2, Dennd4c, Pi4ka, Mprip, Pacs1, Sort1, Ttc27, Tnrc6b, Uvrag, Rab21, Ncam2, Dpp10, Nuak1, Fgfr1, Fto,
Ugp2, Vopp1, Btrc, Pls3, Ptpn13, Mapre2, Lrch1, Man1c1, Atp9a, Sestd1, Eif4g3, Opa1, Nemf, Mapk1ip1l, Flnb, Srebf1, Zc3hav1, Ino80d, Pbrm1, Srgn, Nr2c2, Map7, Atg7, Nap1l1, Ktn1,
Arid5a, Atad2b, Ttyh3, Wipf2, Dennd2a, Adnp, Zxdc, Ankrd13c, Slc38a2, Itga5, Slc26a3, Rims2, Spidr, Hnrnpc, Ube2d3, Flot2, Rcor1, Ppfia1, Cwf19l2, Zfand2a, Herc1, Arfgef2, Cdh2, Kcnd3, Acer2,
Lpp, Smad3, Klf6, Erbin, Ptk2, Ccdc149, Gch1, Msx1, Top1, Ube2g1, Pde10a, Pofut4, Ak3, Dhx15, Stard13, Snx25, Trim24, Stau2, Foxk1, Klf7, Piezo1, Hspb1, Hipk2, Fbxl5, Nr3c2,
Pgk1, Dram1, Foxp1, Ralgps2, Scfd1, Spaca6, Usp7, Rock1, Ccdc85a, Ybx3, Ints6, Maff, Dlc1, Ptges3, Phlpp1, Deaf1, Hspa1a, Ppp1r12b, Hilpda, Rbms2, Ankrd11, Prkn, Crem, Doc2b, Pkp4,
Rbm33, Sin3a, Uspl1, Grb10, Cttnbp2nl, Evl, Fam168b, Pacsin2, Myo1d, Birc6, Cdyl, Lrp11, Gipc2, Cntnap3, Cast, Dysf, Ubap2, Cep350, Nr4a1, Gapvd1, Abr, Eva1c, Xrn2, Wwox, Cnot6l,
Cpne8, Kdm4b, Slc39a11, Macf1, Eps15l1, Nfatc2, Rnf217, Msra, Epb41l5, Ppp2r2a, Parp11, Fbrsl1, Il1rapl1, Mims1, Arhgef3, Slc38a10, Snca, Osbpl1a, Slc19a3, Pdzrn3, Poc1b, Dock7, Map3k2, Dock9, Rnf24,
Shc2, Fam222b, Wdr35, Tmem51, Aff1, Pptc7, Mpdz, Nop58, Stab1, Zcchc7, Actn1, Inpp5d, Pum2, Yipf4, Azin1, Cog5, mt-Co2, Eea1, Arrb1, Luc7l3, Nlgn1, Ppp4r1, Ppp1r16b, Gse1, Frmd3,
Kdm2a, Atp1b3, Inpp5f, Ctif, Sgpp2, Ccdc85c, Wwtr1, Ocln, Szrd1, Ctnnd1, Nek7, Vps13b, Notch1, Baz2a, Ash1l, Cep152, Agfg1, Zbtb46, Spg7, Itpkb, Plod2, Usp9y, Plcb4, Sp1, Tnks,
Trip12, Arhgef12, Furin, Cdc7, Lingo1, mt-Nd3, Plod1, Kansl1l, Pdss2, Ubr4, Wwp1, Nsd2, Bnc2, Chpt1, Rps6ka5, Lrrfip1, Ubtd1, Akap13, Srsf4, Sema6b, Nrip1, Dennd1a, Itgav, Ubr2, Csmd1,
Lrig1, Hsd17b7, Clk1, Nrf1, Rufy1, Ate1, Usp31, Tbc1d22a, Trak1, Cttnbp2, Pam, Tpst1, Zdhhc17, Boc, Hsp90aa1, Zdhhc14, Casp4, Ago2, Sfmbt2, Zfp36l1, Stat3, Smarcc2, Ptpa, Epb41l4a, Znrf1,
Herc4, Mcu, Cachd1, Abhd2, Irak2, Fam241a, Lcor, Itsn1, Uba6, Hsp90ab1, Phip, Dhfr, Adgrl2, Stpg2, Ttbk2, Fbxo42, Fbxo28, Camkmt, Ano2, Ubr5, Atf2, Prr5l, Clip1, Phc3, Tcaim,
Wac, Slco4a1, Nrp1, Chd1, Atn1, Utrn, Rictor, Rptor, Msi2, Ddx3y, Etnk1, Bcas3, Naa25, Gpc6, Srpk1, Kat6a, Dgkh, Cavin1, Pus7, Atp11b, Rabgap1l, Lsm14a, Smad9, Atg10, Atp13a3,
Chd2, Ust, Cct4, Vcl, Smchd1, Fbxw7, Twsg1, Prkca, Rap1b, Chd3, Asrgl1, Pawr, Dip2a, Pitpna, Mctp1, Usp3, Gfpt1, Rarb, Cep170, Pan3, Ldb2, Ly96, Aebp2, Prkx, Unc5c,
Pdgfc, Cnnm2, Ebf3, Map2k4, Samtor, Hook3, Tnxb, Map3k14, Tnpo3, Ppp2cb, Cab39, Afap1l1, Rab2a, Ahcyl1, Sh3rf3, Plekha1, Dock4, Snx6, Flvcr2, Rbm5, Rock2, Atf6, Usp10, Mid1, Chd7,
Numa1, Fam13a, Dhrsx, Golga3, Pip4k2a, Usp34, Vapa, Cdh20, Wtap, Adgrg6, Ophn1, Polb, Tcf7l2, St18, Mbp, Mobp, Sec24b, Khdrbs1, Mob4, Cdc42bpb, Map2k7, Mgat4a, Bcar1, Cacna2d1, Cdk5rap2,
Prdm2, L3mbtl3, Epb41, Ube2h, Slc37a3, Slc16a2, Plekhg1, Ppp2r2b, Agpat4, Sqstm1, Atxn2, Atp2a2, Akt3, Oxsr1, Klf12, Ergic1, Mecom, Suz12, Prrc2c, Fhit, Plcxd3, Rin2, Cdk8, Vps13c, Chsy1,
Leng8, Il1rap, Nrep, Dlg1, Wdr45b, Pnpla6, Bace2, Phldb2, Col19a1, Sfswap, Cdk19, Palm, Samd5, Acin1, Ubr3, Arid2, Rxra, Ranbp9, Ythdc1, Ell2, Dip2c, Atxn1, Ncoa2, Abcc4, Iqsec1,
Ece1, Pitpnm2, Cers6, Tanc1, Nfkb1, Myo5c, Spats2, Clasrp, Gbe1, Snx9, Bnip2, Med13l, Zfyve28, Nmt2, C1galt1, Adamtsl3, Prkch, Arl5b, Wdr59, Coro1c, Ppp1r15a, Irak3, St13, App, Fyn,
Ndrg1, Cry1, Arhgap26, Peak1, Spns2, Ifngr2, Cdkl1, Mapk10, Myo1e, Fer, Nectin3, Map3k13, Pcm1, Tmem87b, Tec, Nfia, Gatad2a, Nfic, Nedd4, Cgnl1, Siral2, Atf3, Trim2, Ptbp3, Baz2b,
Raf1, Pecam1, Rreb1, Gbf1, Anapc16, Nfib, Tnfrsf10b, Pxn, Parvb, Slc39a8, Map3k20, Arl15, Zfand3, Rbms1, Csde1, Rlim, Yap1, Smg6, Susd6, Clcn5, Stard7, Lyst, Afdn, Stag1, Mcph1,
Drc8, Cttn, Rps6ka3, Kat2b, N4bp2l2, Map2k5, Nsmce2, Zic1, Mfsd11, Smad1, Abcg1, Rgs12, Chmp4b, Ccny, Tpm1, Bsg, Usp6nl, Tlk2, Ikbkb, Psen1, Tcf7l1, Asap1, Cdh23, Ttc3, Tmem184b,
Map3k3, Arhgef7, Exoc4, Ptpn14, Cdk14

Gene list: Genes Up-Regulated In Endothelial Cells Of HD Patients Vs Control PMID32681824
Study: PMID:32681824
